# LJP005 MDAMB231 24H-trametinib-10

Organism: Homo sapiens
Source: Enrichr library LINCS L1000 Chem Pert
Set type: genes differentially expressed after treatment with a drug or compound
Resource: https://clue.io/

Up-regulated or higher (104):
ABHD4 ACKR3 ADA ADAM10 ADGRF5 ARMCX3 ATF3 BAMBI BCAM BEX4 BLVRB C5AR1 CAPN1 CD36 CD55 CDH6 CEBPD CLIC5 COLEC12 CUX1 CYP1A1 DHRS3 DOK5 DUSP1 ECH1
EFEMP1 EFNA1 EPAS1 EPHA3 EZR FABP4 FGFR2 FHL1 FKBP1B FLT1 FOSL2 FOXO1 FTH1 GABARAPL1 GJA1 GPC1 H1-2 HBB HEG1 HERPUD1 HSPB8 HSPG2 IDH1 IGFBP3 IL1R1
ITGAV ITM2C LOC100505650 LRRC32 MAGEA3 MAGEA6 MAP1LC3B MEF2C MEIS2 MFAP5 MSLN MUC1 MUC16 MYH10 MYL9 NEDD9 NFKBIA NIPSNAP1 NXN OPN3 PALLD PAX8 PDLIM1 PIK3C2B PIR
PLIN2 PLPPR4 PSG5 PTGIS PTPRM RHOQ RPS6KA2 SCNN1A SH3YL1 SLC2A3 SLC38A2 SLC7A7 SLPI SPINT1 SPOCK2 SPON2 ST6GALNAC5 STC2 SULF1 SYNPO TAGLN THBS2 TMOD1 TNNC1 TPM1
TPP1 WIPI1 YPEL5 ZFP36

Down-regulated or lower (81):
- ANP32E (acidic nuclear phosphoprotein 32 family member E)
- ASF1B (anti-silencing function 1B histone chaperone)
- ASPH (aspartate beta-hydroxylase)
- CALM1 (calmodulin 1)
- CCL19 (C-C motif chemokine ligand 19)
- CCNE2 (cyclin E2)
- CDC20 (cell division cycle 20)
- CDC25A (cell division cycle 25A)
- CDC45 (cell division cycle 45)
- CDC6 (cell division cycle 6)
- CDCA4 (cell division cycle associated 4)
- CDK1 (cyclin dependent kinase 1)
- CEACAM1 (CEA cell adhesion molecule 1)
- CENPU (centromere protein U)
- DTL (denticleless E3 ubiquitin protein ligase adapter)
- DUSP4 (dual specificity phosphatase 4)
- DUSP6 (dual specificity phosphatase 6)
- EGR3 (early growth response 3)
- EMP1 (epithelial membrane protein 1)
- EREG (epiregulin)
- ETV1 (ETS variant transcription factor 1)
- EZH2 (enhancer of zeste 2 polycomb repressive complex 2 subunit)
- FABP5 (fatty acid binding protein 5)
- FEN1 (flap structure-specific endonuclease 1)
- FOSL1 (FOS like 1, AP-1 transcription factor subunit)
- GINS1 (GINS complex subunit 1)
- GINS2 (GINS complex subunit 2)
- HMGB2 (high mobility group box 2)
- KRT81 (keratin 81)
- MAD2L1 (mitotic arrest deficient 2 like 1)
- MALL (mal, T cell differentiation protein like)
- MAMLD1 (mastermind like domain containing 1)
- MCM10 (minichromosome maintenance 10 replication initiation factor)
- MCM2 (minichromosome maintenance complex component 2)
- MCM3 (minichromosome maintenance complex component 3)
- MCM4 (minichromosome maintenance complex component 4)
- MCM5 (minichromosome maintenance complex component 5)
- MCM6 (minichromosome maintenance complex component 6)
- MCM7 (minichromosome maintenance complex component 7)
- MMP9 (matrix metallopeptidase 9)
- NCAPG2 (non-SMC condensin II complex subunit G2)
- NETO2 (neuropilin and tolloid like 2)
- NME1 (NME/NM23 nucleoside diphosphate kinase 1)
- NT5E (5'-nucleotidase ecto)
- PCLAF (PCNA clamp associated factor)
- PCNA (proliferating cell nuclear antigen)
- PHLDA2 (pleckstrin homology like domain family A member 2)
- PLAT (plasminogen activator, tissue type)
- PLAU (plasminogen activator, urokinase)
- PLAUR (plasminogen activator, urokinase receptor)
- PNP (purine nucleoside phosphorylase)
- POLE2 (DNA polymerase epsilon 2, accessory subunit)
- PRIM1 (DNA primase subunit 1)
- RANBP1 (RAN binding protein 1)
- RFC3 (replication factor C subunit 3)
- RFC5 (replication factor C subunit 5)
- RRM1 (ribonucleotide reductase catalytic subunit M1)
- RRM2 (ribonucleotide reductase regulatory subunit M2)
- S100B (S100 calcium binding protein B)
- SCML1 (Scm polycomb group protein like 1)
- SFRP1 (secreted frizzled related protein 1)
- SLC20A1 (solute carrier family 20 member 1)
- SLC27A2 (solute carrier family 27 member 2)
- SLC29A1 (solute carrier family 29 member 1 (Augustine blood group))
- SLC43A3 (solute carrier family 43 member 3)
- SMC1A (structural maintenance of chromosomes 1A)
- SOX9 (SRY-box transcription factor 9)
- SPRY2 (sprouty RTK signaling antagonist 2)
- SUV39H1 (SUV39H1 histone lysine methyltransferase)
- TCL1A (TCL1 family AKT coactivator A)
- TGFBR2 (transforming growth factor beta receptor 2)
- TIPIN (TIMELESS interacting protein)
- TNC (tenascin C)
- TOP2A (DNA topoisomerase II alpha)
- TSPAN4 (tetraspanin 4)
- TSPAN8 (tetraspanin 8)
- UBE2C (ubiquitin conjugating enzyme E2 C)
- UBE2S (ubiquitin conjugating enzyme E2 S)
- VRK1 (VRK serine/threonine kinase 1)
- YKT6 (YKT6 vesicular SNARE protein)
- ZWINT (ZW10 interacting kinetochore protein)
